Set: CRCGN011_HEPG2_24H:A20
Species: Homo sapiens
Database: Harmonizome dataset Carcinogenome Chemical Perturbation Carcinogenicity Signatures
Description: phthalic anhydride 19.9 um perturbation at 24 h in HEPG2 (Carcinogenome)
Set type: small molecule perturbation
Association: gene-small molecule perturbation associations by differential expression of gene following small molecule perturbation
Measurement: gene expression by L1000 assay

Increased expression (71):
- NUDT9 (nudix hydrolase 9)
- PNKP (polynucleotide kinase 3'-phosphatase)
- CHMP6 (charged multivesicular body protein 6)
- FUT1 (fucosyltransferase 1 (H blood group))
- CCDC92 (coiled-coil domain containing 92)
- UBQLN2 (ubiquilin 2)
- MLLT11 (MLLT11 transcription factor 7 cofactor)
- GPER1 (G protein-coupled estrogen receptor 1)
- ATP11B (ATPase phospholipid transporting 11B (putative))
- NMU (neuromedin U)
- SNAP25 (synaptosome associated protein 25)
- PRR15L (proline rich 15 like)
- TIAM1 (TIAM Rac1 associated GEF 1)
- TLR4 (toll like receptor 4)
- MAGEA6 (MAGE family member A6)
- ADGRE5 (adhesion G protein-coupled receptor E5)
- MUC6 (mucin 6, oligomeric mucus/gel-forming (gene/pseudogene))
- RXYLT1 (ribitol xylosyltransferase 1)
- KIFAP3 (kinesin associated protein 3)
- PLSCR3 (phospholipid scramblase 3)
- SOCS2 (suppressor of cytokine signaling 2)
- LRRC47 (leucine rich repeat containing 47)
- PCDHB11 (protocadherin beta 11)
- SLIT2 (slit guidance ligand 2)
- EPHA3 (EPH receptor A3)
- NFATC4 (nuclear factor of activated T cells 4)
- CRYGD (crystallin gamma D)
- IKZF1 (IKAROS family zinc finger 1)
- CCNF (cyclin F)
- KDM1A (lysine demethylase 1A)
- NPTX2 (neuronal pentraxin 2)
- SARS1 (seryl-tRNA synthetase 1)
- RPL3L (ribosomal protein L3 like)
- SHISAL1 (shisa like 1)
- ZNF365 (zinc finger protein 365)
- CTRC (chymotrypsin C)
- MAT1A (methionine adenosyltransferase 1A)
- NOL9 (nucleolar protein 9)
- ADH5 (alcohol dehydrogenase 5 (class III), chi polypeptide)
- MAP3K6 (mitogen-activated protein kinase kinase kinase 6)
- CPLANE2 (ciliogenesis and planar polarity effector complex subunit 2)
- KCNQ4 (potassium voltage-gated channel subfamily Q member 4)
- ECI2 (enoyl-CoA delta isomerase 2)
- RRS1 (regulator of ribosome synthesis 1)
- IL3 (interleukin 3)
- CMA1 (chymase 1)
- IQSEC1 (IQ motif and Sec7 domain ArfGEF 1)
- ACKR5 (atypical chemokine receptor 5)
- HRC (histidine rich calcium binding protein)
- ICAM5 (intercellular adhesion molecule 5)
- ELAC2 (elaC ribonuclease Z 2)
- SKIC2 (SKI2 subunit of superkiller complex)
- PACRG (parkin coregulated)
- NOP53 (NOP53 ribosome biogenesis factor)
- ERO1B (endoplasmic reticulum oxidoreductase 1 beta)
- ZNF324B (zinc finger protein 324B)
- CASD1 (CAS1 domain sialic acid O acetyltransferase 1)
- CACNG1 (calcium voltage-gated channel auxiliary subunit gamma 1)
- HLA-DOB (major histocompatibility complex, class II, DO beta)
- SCTR (secretin receptor)
- PARK7 (Parkinsonism associated deglycase)
- TROAP (trophinin associated protein)
- GRID2 (glutamate ionotropic receptor delta type subunit 2)
- HOXC8 (homeobox C8)
- MAP3K10 (mitogen-activated protein kinase kinase kinase 10)
- HOXC10 (homeobox C10)
- TRAPPC8 (trafficking protein particle complex subunit 8)
- TNNI3 (troponin I3, cardiac type)
- LEMD3 (LEM domain containing 3)
- B3GALT2 (beta-1,3-galactosyltransferase 2)
- NDST4 (N-deacetylase and N-sulfotransferase 4)

Decreased expression (29):
- PCNA (proliferating cell nuclear antigen)
- KDM3A (lysine demethylase 3A)
- SLC7A5 (solute carrier family 7 member 5)
- CCNB1 (cyclin B1)
- ZDHHC6 (zDHHC palmitoyltransferase 6)
- IARS2 (isoleucyl-tRNA synthetase 2, mitochondrial)
- MAP7 (microtubule associated protein 7)
- ITGAE (integrin subunit alpha E)
- CDKN1B (cyclin dependent kinase inhibitor 1B)
- HMG20B (high mobility group 20B)
- DERA (deoxyribose-phosphate aldolase)
- ALDH7A1 (aldehyde dehydrogenase 7 family member A1)
- HMGCS1 (3-hydroxy-3-methylglutaryl-CoA synthase 1)
- CDC25B (cell division cycle 25B)
- NPDC1 (neural proliferation, differentiation and control 1)
- NRIP1 (nuclear receptor interacting protein 1)
- OXA1L (OXA1L mitochondrial inner membrane insertase)
- EIF5 (eukaryotic translation initiation factor 5)
- FOS (Fos proto-oncogene, AP-1 transcription factor subunit)
- CCNB2 (cyclin B2)
- PAQR6 (progestin and adipoQ receptor family member 6)
- TRAF5 (TNF receptor associated factor 5)
- GOLPH3 (golgi phosphoprotein 3)
- KRT20 (keratin 20)
- CCT5 (chaperonin containing TCP1 subunit 5)
- HSPA14 (heat shock protein family A (Hsp70) member 14)
- BUD31 (BUD31 spliceosome associated protein)
- TMEM126B (transmembrane protein 126B)
- LSM5 (LSM5 homolog, U6 small nuclear RNA and mRNA degradation associated)
